Compound: diprophylline
Species: Homo sapiens
Database: DSigDB
Evidence: expression signature from Connectivity Map microarrays

Down in HL60 cells (2):
- APP (amyloid beta precursor protein)
- NPM3 (nucleophosmin/nucleoplasmin 3)

Up in MCF7 cells (1):
- IFIT1 (interferon induced protein with tetratricopeptide repeats 1)

Up in PC3 cells (1):
TMEM63A
